Organism: Homo sapiens
Source: Harmonizome dataset NIBR DRUG-seq U2OS MoA Box Gene Expression Profiles
Set type: drug perturbation
Association: gene-drug perturbation associations by differential expression of gene following drug perturbation
Measurement: gene expression by RNA-seq

Increased expression (6):
- PPDPF (pancreatic progenitor cell differentiation and proliferation factor)
- RPL31 (ribosomal protein L31)
- RPLP1 (ribosomal protein lateral stalk subunit P1)
- SERP1 (stress associated endoplasmic reticulum protein 1)
- HSPB1 (heat shock protein family B (small) member 1)
- RHOG (ras homolog family member G)

Gene list: BD-85-OV63_10uM
Dose=10uM, Laropiprant, Prostanoid DP (DP1) Antagonists targeting PTGDR (Novartis, 9867642)
Link: https://pubchem.ncbi.nlm.nih.gov/compound/9867642
